Organism: Homo sapiens
Source: Enrichr library LINCS L1000 Chem Pert Consensus Sigs
Set type: genes differentially expressed after treatment with a drug or compound
Resource: https://maayanlab.cloud/sigcom-lincs/#/Download

Up-regulated or higher (244):
ADCY3, ADGRG6, AEBP1, AGPAT5, ANGPT2, ANO1, ANXA10, APOA1, APOH, AQP3, ARL6IP1, ASCL1, ASPM, ATAD2, ATP6V0B, ATP8B1, BIRC5, BMP4, BPHL, BTG3, CARHSP1, CBR3, CCK, CCNA2, CCND3,
CCNF, CD1A, CD79A, CDCA4, CDK1, CDKN1B, CDR2, CEACAM5, CHGB, CHL1, CIAPIN1, CIT, COCH, COL10A1, COL4A5, COL4A6, COL6A2, COL9A1, COLEC12, CPE, CPS1, CRIP1, CRIP2, CRK, CRMP1,
CSPG5, CXCL14, CYP27A1, DCK, DDX3Y, DEGS1, DHX40, DLK1, DNAJA1, DNMT1, DPYSL3, EFNB3, EI24, EIF1AY, EIF5A, EMP2, EPN2, ETS2, EXO1, EXOSC9, FABP5, FANCI, FBXO11, FBXO5, FGFR3,
FOXF1, FOXF2, FOXM1, FRZB, FST, G3BP2, GAL, GAP43, GNG4, GPRASP1, GRB7, GREB1, GREM1, HAUS2, HAUS3, HMGB2, HMGCS1, HMMR, HOPX, HOXC6, HSPA1A, ID3, IFI6, IFIT1, IFIT2,
IFIT3, IGF2BP3, IL7R, ISG15, ISG20, JAM3, KDM5D, KIF23, KPNA2, L1CAM, LAGE3, LAMP3, LAMP5, LEF1, LGALSL, LMO3, LRRN3, LSAMP, MAB21L2, MAD2L1, MAL, MAP3K5, MARCKSL1, MATN2, MCM3,
METRN, MICALL2, MMD, MRPS2, MSMO1, MT1E, MT1F, MT1G, MT1H, MT1HL1, MT1M, MTHFD2, MX1, MX2, MYBL1, NCAPH, NDC80, NDUFV2, NEK2, NELL2, NETO2, NFIB, NME4, NPTX1, NPTX2,
NR2F1, NSG2, OAS3, OASL, OLFM1, ORC6, PBK, PCDH8, PCSK1, PCSK1N, PDE4B, PDZD2, PF4, PGAP1, PID1, PIEZO1, PITX1, PLA2G2A, PLAU, PLCXD1, PLK1, PLLP, PLN, PLP1, POLE2,
PPBP, PPIF, PPOX, PRC1, PRKCB, PRR11, RELN, RET, RGCC, RGS17, RORA, RPS4Y1, RRM1, RRM2, SAR1A, SCG3, SCG5, SERPINA3, SERPINF1, SFRP1, SFTPC, SH3BGRL, SHCBP1, SLC6A8, SMAD3,
SMC4, SNRPA1, SOCS2, SOD1, SOSTDC1, SPHK1, SPINK4, SPOCK2, SUSD5, SYNM, TBX3, TBXA2R, TFAP2C, TFF1, TGFB1I1, TKTL1, TLK2, TM4SF1, TMEM158, TNC, TOP2A, TPM2, TRIM14, TRIM9, TRPM4,
TSPAN13, TSPAN8, TSPYL5, TUBB2A, TUBB2B, TUBB3, TUBB4B, TUBD1, TXN, TYMS, TYRP1, UBE2C, UBE2G2, UCHL1, UGT2B17, XYLT1, YKT6, ZNF160, ZNF721

Down-regulated or lower (246):
ABCA8 ABHD4 ACOT13 ACSL5 ADAMTS1 ADAMTS5 ADGRG1 ADGRL2 AHCYL1 AIM2 AKR1C3 ALDH1A1 AMACR AMIGO2 AMOTL2 ANXA9 AOAH APMAP ARHGAP29 ARHGEF2 ATF1 ATF3 ATMIN BCL2L1 BHLHE41
C1QB C2 C3 CAPG CAPN2 CAPN3 CASP4 CCL4 CCPG1 CDC16 CDK4 CFB CITED2 CLDN10 CLU COG2 CORO2B CPD CRISP3 CST7 CSTA CTSC CX3CR1 CXCL13 CXCL9
CYBB CYP1B1 CYP4B1 DAB2 DDIT4 DEFB1 DEPP1 DEPTOR DHDDS DKK1 DLC1 DLG1 DOCK9 DOK5 DPYD DSE DUSP10 DYSF EFHD1 EMX2 ENTPD1 EPCAM EPHX1 EXOSC8 FAM107A
FCER1G FGF9 FNDC3B FOSB FUCA1 FZD6 GABARAPL1 GALNT1 GALNT3 GATA6 GBP1 GCNT1 GIMAP4 GLS GLUL GNA11 GOT1 GPATCH8 GRAMD2B GSAP GZMA GZMB HDGFL3 HEG1 HLA-DMA
HLA-DMB HLA-DQA1 HMOX1 HOMER3 IFITM3 IL15RA IL2RB IL32 INSIG2 ITGA4 KAZN KCTD12 KMT5B KRT14 KRT16 KRT18 KRT23 KRT7 LAMA2 LAMC1 LAMP1 LGR5 LHFPL6 LIMCH1 LOX
LRP12 LRRC17 LRRC32 LY75 MAMLD1 MCTP1 MECOM MET METTL1 MFAP5 MICU2 MME MNAT1 MNDA MS4A3 MS4A4A MYL6B MYO5C MYOF NBAS NDUFB7 NKG7 NNMT NPC2 NRIP1
NUDT9 NUPR1 OLFML3 OS9 PER3 PERP PFN2 PHACTR2 PKP4 PLA1A PLAAT3 PLAAT4 PLPP1 PLS3 PODXL POLR2K PROM1 PSAT1 PSMB9 PTER PTGER4 PTGIS PTPN12 PTPRD PTX3
PURA PXDN RAB15 RAB32 RAB9A RBKS RCN1 REEP5 RGS1 RNASE1 RNF6 RRBP1 S100A11 S100A8 S100A9 SAMSN1 SAT1 SEMA3C SERPINB1 SERPING1 SFN SGPP1 SH3YL1 SLC16A7 SLC19A2
SLC26A2 SLC2A6 SLC6A14 SLC7A11 SMCO4 SMPDL3A SMYD2 SNAI2 SORT1 SPART SPG11 SPRY1 STAT1 STC1 STC2 STK38L STX18 SULT1C2 TBC1D4 TFPI TFPI2 TICAM1 TLR4 TM9SF2 TMEM126B
TMEM230 TMOD3 TMPRSS3 TNFSF13 TPST2 TSPAN31 TSPAN6 TST TXNDC9 UBL3 UFM1 VEGFA VLDLR VTCN1 VWA8 WBP2 WFDC2 WT1 YAP1 ZEB2 ZIC1

Gene set: SA-1456859
